# Omeprazole_HepG2/C3A

Organism: Homo sapiens
Source: Harmonizome dataset Tahoe Therapeutics Tahoe 100M Perturbation Atlas
Set type: drug perturbation
Association: gene-drug perturbation associations by differential expression of gene following drug perturbation
Measurement: gene expression by RNA-seq

Omeprazole perturbation in HepG2/C3A cell line (Tahoe Therapeutics)

Increased expression (100):
- IGF2 (insulin like growth factor 2)
- FN1 (fibronectin 1)
- ERRFI1 (ERBB receptor feedback inhibitor 1)
- DSPP (dentin sialophosphoprotein)
- FNDC3B (fibronectin type III domain containing 3B)
- PEG3 (paternally expressed 3)
- PLOD2 (procollagen-lysine,2-oxoglutarate 5-dioxygenase 2)
- EHBP1 (EH domain binding protein 1)
- ROBO1 (roundabout guidance receptor 1)
- NPAS2 (neuronal PAS domain protein 2)
- MAML2 (mastermind like transcriptional coactivator 2)
- SPTBN1 (spectrin beta, non-erythrocytic 1)
- ITPR2 (inositol 1,4,5-trisphosphate receptor type 2)
- AKAP12 (A-kinase anchoring protein 12)
- CP (ceruloplasmin)
- DLC1 (DLC1 Rho GTPase activating protein)
- GPC6 (glypican 6)
- A2M (alpha-2-macroglobulin)
- C3 (complement C3)
- PTTG1IP (PTTG1 interacting protein)
- ATP1A4 (ATPase Na+/K+ transporting subunit alpha 4)
- LRMDA (leucine rich melanocyte differentiation associated)
- TF (transferrin)
- DST (dystonin)
- ITGB1 (integrin subunit beta 1)
- PTPRM (protein tyrosine phosphatase receptor type M)
- AHSG (alpha 2-HS glycoprotein)
- VCL (vinculin)
- ACSL4 (acyl-CoA synthetase long chain family member 4)
- SAMD4A (sterile alpha motif domain containing 4A)
- EML4 (EMAP like 4)
- GMDS (GDP-mannose 4,6-dehydratase)
- MAGI2 (membrane associated guanylate kinase, WW and PDZ domain containing 2)
- SERPINA1 (serpin family A member 1)
- VPS54 (VPS54 subunit of GARP complex)
- SESTD1 (SEC14 and spectrin domain containing 1)
- KDM7A (lysine demethylase 7A)
- PLIN2 (perilipin 2)
- SOX5 (SRY-box transcription factor 5)
- EXT1 (exostosin glycosyltransferase 1)
- ATP10A (ATPase phospholipid transporting 10A (putative))
- GK (glycerol kinase)
- PHF3 (PHD finger protein 3)
- FMNL2 (formin like 2)
- ATXN1 (ataxin 1)
- HIVEP2 (HIVEP zinc finger 2)
- CPE (carboxypeptidase E)
- VEGFA (vascular endothelial growth factor A)
- NEDD4L (NEDD4 like E3 ubiquitin protein ligase)
- ELL2 (elongation factor for RNA polymerase II 2)
- INSIG2 (insulin induced gene 2)
- JMJD1C (jumonji domain containing 1C)
- KIAA1217 (KIAA1217)
- LYZ (lysozyme)
- RPS6KA3 (ribosomal protein S6 kinase A3)
- RBM39 (RNA binding motif protein 39)
- PTCHD4 (patched domain containing 4)
- STK17A (serine/threonine kinase 17a)
- PLCB1 (phospholipase C beta 1)
- MTUS1 (microtubule associated scaffold protein 1)
- SCN9A (sodium voltage-gated channel alpha subunit 9)
- DCBLD2 (discoidin, CUB and LCCL domain containing 2)
- TNS1 (tensin 1)
- RAPGEF1 (Rap guanine nucleotide exchange factor 1)
- RALGAPA2 (Ral GTPase activating protein catalytic subunit alpha 2)
- ROCK2 (Rho associated coiled-coil containing protein kinase 2)
- ERO1A (endoplasmic reticulum oxidoreductase 1 alpha)
- MALT1 (MALT1 paracaspase)
- ZHX2 (zinc fingers and homeoboxes 2)
- OSBPL10 (oxysterol binding protein like 10)
- WWC1 (WW and C2 domain containing 1)
- SORL1 (sortilin related receptor 1)
- SNTB1 (syntrophin beta 1)
- KIF1B (kinesin family member 1B)
- RERE (arginine-glutamic acid dipeptide repeats)
- PLEKHA1 (pleckstrin homology domain containing A1)
- CALD1 (caldesmon 1)
- MAN1A1 (mannosidase alpha class 1A member 1)
- PTBP3 (polypyrimidine tract binding protein 3)
- RNF213 (ring finger protein 213)
- KIF21A (kinesin family member 21A)
- ESYT2 (extended synaptotagmin 2)
- TFRC (transferrin receptor)
- BNIP3 (BCL2 interacting protein 3)
- TPST1 (tyrosylprotein sulfotransferase 1)
- WDFY2 (WD repeat and FYVE domain containing 2)
- TFPI (tissue factor pathway inhibitor)
- STC2 (stanniocalcin 2)
- HP1BP3 (heterochromatin protein 1 binding protein 3)
- KIF5B (kinesin family member 5B)
- SLC6A14 (solute carrier family 6 member 14)
- FAM135A (family with sequence similarity 135 member A)
- SETD5 (SET domain containing 5)
- CAPZB (capping actin protein of muscle Z-line subunit beta)
- FILIP1L (filamin A interacting protein 1 like)
- SRGAP1 (SLIT-ROBO Rho GTPase activating protein 1)
- SCARB1 (scavenger receptor class B member 1)
- IRF2BP2 (interferon regulatory factor 2 binding protein 2)
- TMEM123 (transmembrane protein 123)
- CAMTA1 (calmodulin binding transcription activator 1)

Decreased expression (100):
RPS27A, MT2A, IGFBP1, UBC, GAPDH, RPS12, RPL37A, RPL23, SERPINE1, ITGA2, EEF2, RPLP1, RPS8, TMSB10, TIMP1, RPS19, HSP90AB1, RPS24, RPS3, ENO1, RPL34, RPL5, RPS6, RPLP2, NAP1L1,
RPL9, JUN, PTMA, SVIL, RPL26, NPM1, RPS29, HSP90AA1, APOE, RPS25, TPT1, CCL20, SERPINA3, RPS17, KRT8, RPL12, RPL35A, RPL31, HSPA5, FTL, RPS13, RPL19, RPS14, RACK1, RPL17-C18orf32,
RPL36, RPS21, CTNNA1, EEF1G, CFB, RPL38, ENAH, RPS5, RPL10A, LOC112694756, EIF4A1, RPS10, ZFAND3, RPL36A, PABPC1, APOB, RRBP1, DHRS2, BCL2L1, SOD2, CTNNB1, ANKRD1, RPL18, DNAJC5, VMP1,
LCN2, SDC4, RPS16, MRTFA, SMAD3, RPS27, HNRNPH1, KLF6, MCL1, B2M, S100A9, DIAPH1, RPL11, CRLS1, CELF1, MARCKS, RPL7A, RBM25, RPL28, EIF4G3, DOCK5, RPL35, GPC3, RPS23, RPL27
